Organism: Homo sapiens
Source: Harmonizome dataset Carcinogenome Chemical Perturbation Carcinogenicity Signatures
Set type: small molecule perturbation
Association: gene-small molecule perturbation associations by differential expression of gene following small molecule perturbation
Measurement: gene expression by L1000 assay

Increased expression (1000):
P4HA2, LCN2, UBE2L6, HSPB1, ANO10, H2BC21, USP6NL, CDK7, DUSP14, CYTH1, NR3C1, CDPF1, FBXO7, ABL1, FOXO4, CTSL, GRWD1, RPP38, CGRRF1, TIMP2, HLA-DRA, PRKCD, TWF2, BNIP3L, PDLIM1,
FRS2, DHRS7, ATP2C1, FAM20B, WASF3, NCOA3, CWH43, NUDT9, H2BC12, TNIP1, SACM1L, SYNGR3, MAP7, TXNL4B, NOSIP, TLR3, YPEL5, LBR, ASB7, IST1, BCL2L11, MKRN1, STK10, ABI1, LPAR2,
BLCAP, VAV3, CIRSR, DNM1L, DNAJC15, TM9SF3, BBX, BCL7B, SPOCK3, ATP11B, PPM1A, CCL2, MYO5A, SLC35A1, BAG3, PRPF18, EPN3, CARMIL1, ZBTB3, SHB, HSPA1A, STYK1, GNB5, MFSD6, CEBPZ,
TP53BP2, MACO1, GOLT1B, SPAG7, ORC4, TMEM50A, MSRA, CEP97, HAPSTR1, NCK1, FABP2, GDI2, FOXJ3, AP1G1, USP7, FPR3, TM9SF2, H2AC19, ABHD4, TBC1D15, MYLIP, FBXO11, PAK4, STX17, TMCO1,
BAD, INSL5, VN1R1, NRIP3, TAF13, MYO10, GHR, VPS37C, KLF3, SPRYD7, PHAF1, RALB, GPATCH8, GORASP2, ZNF254, ZNF16, UBQLN2, ZNF350, YIF1B, PSMB8, CCDC186, TRDMT1, SYF2, GADD45G, HMGCR,
HDAC2, CAMK1D, CASS4, WIPF2, LGMN, OLR1, P4HA1, ZNF362, TGFB3, FOS, UGDH, DSTYK, PTTG1IP, PRCP, RNF19A, PAQR5, YME1L1, RNF11, LITAF, SNRNP35, TMEM109, KAT6B, TRIM62, CD177, PSMD9,
MBTPS1, ATG16L1, KLRB1, GTPBP8, TMEM9B, CMTM6, BEST2, ZNF675, SARAF, VAMP3, AUP1, RAB4A, SLC35A3, ULK1, STIMATE, STAM, RCE1, MATK, SNX13, TAPBP, IMPG2, CDC123, CASZ1, H1-5, CHERP,
PRUNE1, VPS11, TPD52L2, RBMXL2, WDR48, ASCL1, TMLHE, CD48, ZNF571, TXNIP, SP8, TBC1D22B, CPLX2, CUX2, P2RY10, MLLT11, DGKE, HERC6, RNF114, FRMD4A, P2RX2, ZFHX3, XPO7, SRC, PSG2,
MMAB, CYTH3, PSEN2, TBCC, EYA3, CTNND1, BTBD7, CUL2, ALOXE3, SNPH, METTL16, TBX4, AREL1, TCEA2, DEF8, CNPY3, GNAI1, SLC35F5, F11R, PTPN1, ATP1B1, ZCCHC2, ZKSCAN4, KLHL36, KCNA4,
TOPORS, IKZF5, CD46, IL21R, PTMS, PPP4R3B, GNA13, EFCAB14, ARF1, FBXL2, GATA2, GID4, B3GALT2, NDEL1, UBXN7, C5AR2, AP4E1, MFAP3L, MYZAP, NCOA2, PTPN21, ATP6V0C, UBE2L3, DNAJC28, IKZF2,
MTMR12, FBXW11, PDE4D, DRD1, ADAMDEC1, ZCCHC14, CASC3, ASH1L, ZBTB7C, SLC17A4, PLEKHF2, SAP30L, VEZT, LEPROTL1, ATG14, SNX3, ZNF394, LYN, VAMP8, SLC37A4, CNOT8, ZNF613, CFLAR, GNA12, ERP44,
TENT5C, ZNF668, GPR162, ENTPD2, B3GALT5, NIPAL3, EPB41L4A, MAP3K2, ADGRD2, CD63, MMP2, ZDHHC7, PYGO1, PCGF1, GUCA2B, SUV39H2, TMEM212, HMG20B, GPR39, MPZL1, SLC11A2, TIMM50, GEMIN8, ZNF10, PKD2L2,
SGCB, SCAI, AKAP5, CCT7, STX1A, SEMA3E, ZFP69B, CEMP1, BCAP31, ARL15, FGD6, CDK17, AMPD3, FASTKD5, CYTH2, TMEM59, WDR82, GPER1, HEXIM1, CAMSAP1, BAHD1, FLT4, NSDHL, ITGB6, HSD17B11,
ZNF345, ZFX, ZNF493, DOCK10, ZCCHC10, BRINP2, SMNDC1, YY1, SETD2, ADAT1, DSE, FAABTP, ETV3, SLC22A4, NLGN3, SEC14L4, PARP12, BCAS1, GABRG3, GABRA3, SLAMF8, PHACTR2, PHC3, TMEM41B, DHX8,
ERO1B, ZMYM5, NEU2, PNRC1, CCNT1, GLG1, ZNF136, CD59, ATP6AP1, KRT9, GABPA, DDHD2, STIM1, ZNF286A, USP3, ATXN7, CAMLG, MBTD1, PLA2G15, CRX, HUNK, TFG, PPP2R5A, KLRC3, CABP5,
MAP4, INHA, COL2A1, PYY, ZBTB39, SCARB2, BIRC2, OSER1, CCDC121, TAB2, TMEM184C, INPP4B, CREG1, DNAJA1, PHKA1, RALGDS, KANSL1L, IDS, GPATCH3, CACNA2D1, ISCA1, ATXN2L, MAPKAPK2, TGFB1, RTF2,
OPTN, DAPK1, BCO1, CDC14A, GLP2R, TUSC3, SLC29A3, RGPD1, TLR1, PARP1, ZNF132, IDI1, RAB14, NPDC1, IFIH1, FGF12, LRPAP1, TMEM127, LAPTM4A, P4HTM, SPACA1, PRRG4, MLNR, TRAF6, SCN9A,
MYEF2, ZNF574, DOLK, BSG, BMP3, KCNK3, CYSLTR1, HNF4G, TWSG1, BUD23, KAT5, WDR33, GLYAT, ANO2, SIX2, MMP25, MAX, RFX3, SLC1A1, TAPT1, RNF125, ELOVL4, SYTL2, LMTK2, SLC25A38,
AMBRA1, AFF4, SLITRK2, NDUFAF5, ZIC4, SLC15A2, PURG, PAFAH1B1, TLK1, PIGC, LRRC49, GRN, RNF139, PLA2G2F, ASB13, MARCHF8, PTPN14, ZNF384, NOX3, CDC40, POU1F1, MKNK1, PCBD1, TAF7L, BTNL2,
KPNA5, MAP1LC3B, TMEM11, ABCG1, ELK4, DYNC1LI2, LMO1, PCYOX1, FAM110D, ZNF248, RMC1, PSMD3, GFPT1, MED21, CAPN9, NEUROG3, SMARCD2, NEFH, SLC12A6, ZXDB, RAB30, SLC6A9, EED, SCYL2, HOMER2,
SGPP2, RGS10, ELL, CTAGE1, THNSL1, MS4A12, UBE2G1, YY1AP1, TRAK2, ART4, ABHD17B, SACK1E, SUMO1, MAGIX, ACP3, ASTN2, GPR63, MTRF1L, SCRN3, ST3GAL5, ELP3, KLRC4, ZNF207, NCK2, RASAL2,
HOXA2, IBSP, BMPR2, TCF25, ZNF250, NKX2-8, TUFT1, COQ8B, B3GNT2, SMPD3, USP53, SLC28A3, SF3B2, TNRC6B, PDCL, HDAC5, TAS2R7, SRD5A3, SNX7, HHLA2, ZNF214, LDLRAP1, GAL3ST1, PTK2, LIMD1,
IL18BP, DAZAP2, CYLD, GMPR, NRBP1, PPP1CB, CREBBP, MON1B, KLF10, RRS1, TRIM11, ADAMTSL4, CCDC106, KLRC1, TMEM35A, ADAMTS8, PRDX5, PGM1, GLUL, LRRTM4, GPR85, IP6K1, TSC22D3, RHOG, DCUN1D4,
SBDS, DDOST, CYP2C8, ATP2B1, LPGAT1, CHIT1, RABIF, PRRC2B, H2BC14, FBXO22, G3BP2, ZNF263, PDE11A, PARD6B, ASB8, CREB1, UBAC1, IGFALS, PLEKHB2, TAF4, IGF2R, SLC30A1, H2AC25, CSF1R, COBLL1,
STXBP6, ACOXL, CHN1, CERS2, IFT22, ZNF780B, NHERF2, MMP9, BRINP3, SERGEF, KDELR2, TACSTD2, NRP1, ZFYVE9, TLR6, GRM5, PAFAH2, IFT46, AFDN, SRPK3, COX4I1, ZNF331, ECD, ABCC4, RBM4,
BNIP1, PDE6H, EMC10, PRKCE, SPSB3, IRGC, PGAP3, DCAF13, ZNF471, AMELY, ANKS1B, PTPRS, TLX3, RMND5A, MCHR1, HBP1, DNAJC1, SKP1, CUL3, THSD4, SMARCA2, ABCB9, RERE, CPLX3, GP9,
GPR18, SEMA3D, SUN1, ACKR2, HCRTR1, PLEKHA2, ADGB, GLRA1, FOXJ2, BTC, CDKN2B, GIT2, KLHL24, ZBTB33, MVB12B, PPP1R2C, AQP8, EYA1, GAN, PEDS1, RGPD2, MS4A2, KIF5B, SSTR2, MEAK7,
PCIF1, FNBP1, MEMO1, GLRA3, PIP5K1C, ZNF205, ANO1, MAMLD1, CYSLTR2, GTF3C4, SYN3, RAB27B, RETREG3, RCAN3, GPBP1L1, KBTBD4, EFNA2, HSP90AB1, HTR3B, CFAP43, ARHGAP10, TMEM156, VHL, TEP1, ST6GAL1,
FBRS, AKAP8L, DERL1, LSAMP, RAB3GAP1, CABP2, SRD5A2, HYAL4, ATP4B, NASP, NHEJ1, PPM1G, ASIC4, TESK1, HECA, VAPB, PRSS23, HLA-DMA, IQSEC2, OCRL, ZNF154, BRD2, NUDT13, LHFPL2, FOXB1,
ITGA8, ATP5F1C, RIPK1, GABARAPL2, TERF2IP, CHGA, TBPL1, AFF3, MTSS1, HOXB3, USH2A, SNIP1, BANP, TRPM6, UBE2B, FETUB, KIF24, PI4K2A, MTM1, ZNF195, TSPYL4, PIK3CA, TRIM49B, LUZP2, NR2C2,
EXD3, ERMP1, PLEKHA1, YARS2, MBD5, AMELX, MADD, DCC, CD74, PIWIL1, DEGS1, GEMIN7, LPAR4, TMEM144, CNNM4, PAPOLB, SIRT2, TMSB10, SPINT2, RAB1A, ATXN3L, TEX13A, ZKSCAN8, TMEM51, LAPTM5,
DDR1, GDPD5, SERINC3, HSPB3, CCL16, SST, BCL2A1, CTDSP2, ZNF223, NOTCH1, KRTAP9-9, SRCAP, YTHDF3, CADM4, KCNJ3, MCF2L2, MCM9, GLB1L2, NR1H2, VPS53, CAB39L, WDR37, WIPI2, CHMP1A, ZNF227,
EXOC6B, GRAMD1C, GPR17, BAZ2A, MGAT4A, HPGDS, LAPTM4B, SQLE, CCL8, TMEM8B, QSOX1, RHBDL1, MED6, TXLNG, PLA2G7, SLC28A2, ITGA2B, MAP3K7CL, KHDRBS2, MAP3K13, COL4A6, PPP4R3A, ZNF749, ILRUN, ERV3-1-ZNF117,
TRMT2B, NTAN1, KANSL2, CTSD, NRDE2, CAMK4, POLR1D, WAC, SLC25A31, SC5D, CCL5, CFHR5, TIMM22, MTPAP, CD22, FOXD2, OGA, RNASE7, GFOD1, THUMPD1, CD160, LAMP1, H2BC6, RAB3B, TMBIM6,
AQP9, TEX12, SNW1, GK2, ZNF221, KIRREL1, GTF2I, EXO5, KCTD2, PZP, AKIRIN1, ATG5, LARP4B, ARL5A, HSF2BP, ZNF440, CCDC144A, GPRC5B, DUSP21, DDO, RPUSD2, NOMO3, ACSM3, MAGEH1, ACE,
HINFP, DENND4C, CCT8, KCNJ10, LMBR1L, SIK3, MAST2, ADGRE2, GNPTAB, LOC128966601, ZNF585B, VIPAS39, RYBP, RGPD8, PIK3CB, ZNF225, RAVER2, FZR1, ELAC1, SPTLC2, LINC02854, ZNF391, MED25, CNGA1, ELF4,
COPB1, ATRN, CYP2A6, MYBL1, B3GALT1, CHD6, UBE2E1, CDK13, FAM8A1, ZNF234, LSR, ZNF646, RBPJ, SKAP1, CYBRD1, CALCRL, ZNF674, CNPY3-GNMT, CLPX, SLC9A2, SNRNP200, FGF8, UBXN1, HOOK1, OTULINL,
TBX5, RGS20, RAB3IL1, ZNF329, UEVLD, ONECUT1, CLPTM1, FOXN1, ARL4C, SCARB1, KCNV2, ADAM20, ZNF37A, SKIL, CCL7, GMEB2, PINK1, DNAJB6, ANKRD11, CPA4, DNAI2, OR3A2, SCN4A, SLC25A36, KLHL7,
DOHH, PGCKA1, DPF1, RHOH, PTCRA, GIPC1, APH1B, ZMYM6, LDHAL6B, CHRFAM7A, QSER1, CAPN11, ASIC2, DNAJC3, DDA1, KTN1, TLL1, PDE12, CCDC28A, SCN7A, DLGAP1, MAGT1, RHAG, RIGI, CDKN2A,
CLSTN3, ADRA1B, BMP15, SPI1, RNF10, SLC2A11, CD81, IMPG1, ERMAP, H1-3, NVL, RNF39, ADGRA3, PDE6A, BDH1, KLF6, TRIM56, ZNF235, FAM135A, TRIM38, GPC5, FOXO3, RAI2, KCNAB3, GRB14

Decreased expression (585):
ZDHHC6, LDHD, GALE, C2CD5, ETFB, CNDP2, PLS1, DUSP6, TIMM9, PPP2R3C, STUB1, ANKRD10, IER3, CDC20, MRPS16, TLCD3A, ABCB6, RUVBL1, NT5DC2, PCK2, INTS3, TUBB6, CCDC86, HMGA2, CDK4,
MRPL12, PSRC1, CETN3, PYCR1, HEATR1, GDF15, FABP5, POLR2I, SLC5A6, DDB2, AGL, AMDHD2, MYC, CHMP4B, SCAND1, RSU1, DSG2, STAMBP, NLRP2B, AURKB, HERPUD1, TRIB1, RXYLT1, SUV39H1, ST6GALNAC2,
UBE3C, ASCC3, PSMG1, TCERG1, CPSF4, PIK3R4, ARID5B, PREB, TSPAN4, TCFL5, GNPDA1, CDK1, ELAC2, ITGAE, CD320, LSM6, ACOD1, CHMP6, UBE2A, SKIC2, CHEK1, TOP2A, SLC2A6, DECR1, NFKBIA,
IFRD2, COG4, KIF14, MYBL2, SPDL1, CCNB1, PLEKHJ1, FGFR4, NIPSNAP1, CENPX, AKAP8, ACADM, ADO, FAM216A, SNF8, SLC25A10, PUS7, OXLD1, CCNA2, TIMM10, NIT1, IBTK, ARFIP2, TXLNA, MSH5,
PAFAH1B3, CCP110, DNA2, FANCI, SNRNP40, SRMS, PYGL, PRR3, RWDD2B, SPG11, ICAM1, DPH2, ZMIZ1, POLE2, DHX29, MCTS1, SLC25A13, EMC9, NUP85, EXOSC8, PUS1, THTPA, TCTN1, IPO4, SEC23A,
DAPL1, NDUFAF3, GMPPB, BCCIP, FPGS, PEPD, CDC7, POLA1, VMP1, EBNA1BP2, AARS1, ABCE1, POLR3K, BCKDK, LIF, CEP55, CDC45, KHDC4, ZW10, GCDH, NCAPG2, PPARG, ASPM, ARHGAP1, ALG6,
RFC5, MTERF3, GLRX, TIPIN, SUCLA2, POLR1G, ATP5MC1, ENOPH1, WASHC3, SLC35B1, RFC4, BORA, AKAP11, OIP5, CENPS-CORT, RIOX2, PLS3, QTRT1, RPIA, BLM, RRP9, AK6, CDC6, MCAT, WDR77,
STX4, HAUS7, POP5, SLC25A11, CDK2, COQ4, COA4, HMMR, TERF2, SLC38A10, NACC2, GYS1, MRPS33, ASL, MRPS17, GEMIN2, DUS1L, SRRD, PFAS, MUS81, WDR43, ZNF200, TSNAX, PITPNM1, SERPINE1,
AP1AR, CYBC1, POLD4, NPLOC4, WSB2, EIF4EBP3, ZNF593, ITGB1BP1, SLC39A4, UROS, DAZAP1, BBS1, TRAPPC12, MTG1, NAT9, MRPS31, ASF1B, CBR1, GSPT2, HEBP1, IMPA1, ORMDL2, MPV17, LCMT2, U2SURP,
DCK, RAP1GAP, STK25, CCDC90B, TSEN2, SEH1L, ADAMTS1, ICAM2, DNAJC13, GSTA4, ZNF106, PPP3CB, MYBBP1A, MAPK13, ACY1, SACS, LRRC40, SLC16A6, POT1, SPRY2, TELO2, GTF3A, NOC3L, MXRA5, GEMIN6,
VARS1, GCHFR, UQCRQ, PMS1, IDE, DHRS4, PPIP5K2, GINS4, SHMT1, NINJ2, GTF2H1, C1RL, BIRC5, MAT2A, DDTL, HGH1, PXMP2, APEH, NUTF2, ZBTB35, RMDN1, CIDEC, LSM5, MXRA8, KIF11,
CARD8, NUP42, MACF1, VCAN, DHFR, TOPBP1, TARS1, G3BP1, BTBD1, RECQL, RRP12, HDAC6, UCHL5, TTI1, PGAM4, RPA3, NOLC1, THOC6, SPATA20, PRMT3, RBBP4, NEK4, KEAP1, FKBP3, MAD2L1,
ZNHIT6, HOOK2, GAA, PIGF, FARSA, TRABD, CUTC, ZWILCH, PPCS, CHST2, PMM2, MYL6B, UQCR10, GNAS, DHRS2, ARHGAP5, ICAM3, AGMAT, LAMTOR2, CX3CR1, TBC1D31, APOLD1, S100A13, MAK16, SQSTM1,
MSRB1, ASPSCR1, FIS1, UPF3B, TENM4, EXO1, PAM16, APBA3, MAGED4B, ITGA7, GFUS, SSBP1, DERA, SUPT20H, TEDC2, COA3, PRKDC, MTHFD1, PCMT1, CENPE, KIF18B, ANXA5, NCLN, PYCR3, METTL22,
COPS6, TIMM8B, EIF2S1, BLOC1S1, NDUFAF1, NUP107, EPHA2, CASP8AP2, DUOX2, GPX2, MTO1, MYCBP, BAX, TRMT13, SUPV3L1, ALG5, EGF, RPL26L1, RBKS, PPY, SLC30A9, PIBF1, ICE1, CBY1, MRPS7,
FAAP100, SNAPC1, NUP88, ERO1A, TRIM9, VPS28, MTMR11, AHCYL1, ECH1, PAGR1, SLIRP, TGDS, DLGAP5, MLST8, FASTKD3, EEF2KMT, NID1, COPG1, NDUFB3, UMPS, APEX2, SERPINB1, GYG2, STT3A, UCHL3,
CEBPA, CAPRIN2, PNPO, SMC6, TRIP13, VSNL1, CSTF3, RPS27L, DDX50, RMI1, BRCA1, TAF2, STAP2, ZNF189, L1TD1, USB1, EXOC3, ADSL, PCYT2, MSTO1, PSMC3IP, LOC128966622, DCXR, BCS1L, DFFA,
GATD3, KRCC1, ZNF232, TRIP6, UBA3, CEMIP, ADAMTS9, WDR3, RPAP1, GPR19, ARMCX3, MDC1, ATF4, MARCKSL1, FOSL1, TUBB2B, SUZ12, PTX3, PKIA, ATAD3A, MSANTD2, COL5A2, PDLIM4, POLD3, NPM3,
TMA16, TMPRSS11D, DPP8, MELK, RAB29, DNAAF5, MAGOHB, WDR12, NHP2, MMD, DCP2, ABCB8, CAPN3, RFC2, GCLM, PAX1, SRP54, TFDP1, TFE3, KCTD15, ATP5PD, TP53I3, DOK5, PDCD11, GAS7,
PARP4, INTS13, LAGE3, UAP1L1, WDR73, BYSL, YARS1, MICU2, MFAP1, CLIP3, CERS1, AGK, LRP3, LOC112694756, CDKN3, KDELR3, FBXL12, HADH, EIF5AL1, NOL9, ABLIM1, NSMCE4A, ERAL1, ATAD2, SPON2,
TERT, CAPN10, TRIOBP, NDUFC1, ECT2, CENPM, BLTP2, FGR, NEFM, CDK2AP2, SEMA4A, DMBT1, AKAP12, DSN1, PMVK, EXOC1, ICE2, NQO2, ZNF302, GALK1, NTS, MRTO4, CIDEB, MAB21L2, FTSJ1,
GPN3, GTPBP6, HSD17B8, ZDHHC24, CNN3, ENOSF1, ARHGDIA, NRN1, SLC7A9, HPD, PLAAT3, UBA1, MCCC1, ERLIN2, ATIC, TAF1A, ZNF706, GPN2, OXA1L, MAPK9, NDUFA3, AIMP2, PURA, TBCCD1, PALB2,
DPY19L1, CNTFR, PLGRKT, SEC61G, TNFRSF1B, KNTC1, MRPL3, FAH, TOM1L1, NDUFS6, MAPK12, INTS6, NKAPD1, CDKN1B, ABHD11, NARS2, TRIP4, ACP6, APBB3, TTC4, CEMIP2, MRPL46, COL6A3, CYREN, SLC2A9,
SHCBP1, DNPH1, PTPRE, GTPBP3, DDX46, NOP16, IRS2, RUBCNL, SOAT2, AKR7A2

Gene list: CRCGN013_HEPG2_24H:O03
geldanamycin 5.0 um perturbation at 24 h in HEPG2 (Carcinogenome)
